Organism: Homo sapiens
Source: Harmonizome dataset CMAP Signatures of Differentially Expressed Genes for Small Molecules
Set type: small molecule perturbation
Association: gene-small molecule associations by differential expression of gene following small molecule perturbation
Measurement: gene expression by microarray

Increased expression (97):
- ANKRD2 (ankyrin repeat domain 2)
- GRIN1 (glutamate ionotropic receptor NMDA type subunit 1)
- STOML1 (stomatin like 1)
- SPART (spartin)
- ATP9B (ATPase phospholipid transporting 9B)
- SYNDIG1 (synapse differentiation inducing 1)
- CREM (cAMP responsive element modulator)
- MBNL2 (muscleblind like splicing regulator 2)
- POU5F1B (POU class 5 homeobox 1B)
- CHST7 (carbohydrate sulfotransferase 7)
- FLOT1 (flotillin 1)
- SLC20A2 (solute carrier family 20 member 2)
- MAP4 (microtubule associated protein 4)
- ALDH1L1 (aldehyde dehydrogenase 1 family member L1)
- DNAJA4 (DnaJ heat shock protein family (Hsp40) member A4)
- MLF1 (myeloid leukemia factor 1)
- PDK2 (pyruvate dehydrogenase kinase 2)
- EZH1 (enhancer of zeste 1 polycomb repressive complex 2 subunit)
- PVR (PVR cell adhesion molecule)
- OR10C1 (olfactory receptor family 10 subfamily C member 1)
- IDI2-AS1 (IDI2 antisense RNA 1)
- AGTPBP1 (ATP/GTP binding carboxypeptidase 1)
- FUT6 (fucosyltransferase 6)
- UBR4 (ubiquitin protein ligase E3 component n-recognin 4)
- PPP1R13B (protein phosphatase 1 regulatory subunit 13B)
- RAPGEFL1 (Rap guanine nucleotide exchange factor like 1)
- WDR59 (WD repeat domain 59)
- ABHD2 (abhydrolase domain containing 2, acylglycerol lipase)
- N4BP2L2-IT2 (N4BPL2 intronic transcript 2)
- H2BC17 (H2B clustered histone 17)
- DIAPH2 (diaphanous related formin 2)
- HLA-DMB (major histocompatibility complex, class II, DM beta)
- RUNX1 (RUNX family transcription factor 1)
- SPRR1B (small proline rich protein 1B)
- TMC7 (transmembrane channel like 7)
- RHOT2 (ras homolog family member T2)
- GIPR (gastric inhibitory polypeptide receptor)
- DDR1-DT (DDR1 divergent transcript)
- NDUFA2 (NADH:ubiquinone oxidoreductase subunit A2)
- IFI6 (interferon alpha inducible protein 6)
- H3C11 (H3 clustered histone 11)
- CNNM4 (cyclin and CBS domain divalent metal cation transport mediator 4)
- RWDD3 (RWD domain containing 3)
- PHLDA1 (pleckstrin homology like domain family A member 1)
- RNF126P1 (ring finger protein 126 pseudogene 1)
- PDE6H (phosphodiesterase 6H)
- HLCS (holocarboxylase synthetase)
- HIC2 (HIC ZBTB transcriptional repressor 2)
- TCP10L3 (t-complex 10 like 3 (pseudogene))
- SLC25A30 (solute carrier family 25 member 30)
- APOM (apolipoprotein M)
- ZNF696 (zinc finger protein 696)
- PICK1 (protein interacting with PRKCA 1)
- SPG7 (SPG7 matrix AAA peptidase subunit, paraplegin)
- AGPAT4 (1-acylglycerol-3-phosphate O-acyltransferase 4)
- COLQ (collagen like tail subunit of asymmetric acetylcholinesterase)
- ZMYND8 (zinc finger MYND-type containing 8)
- ZNF442 (zinc finger protein 442)
- PRKCZ (protein kinase C zeta)
- PRKCA (protein kinase C alpha)
- CDH6 (cadherin 6)
- UBE2I (ubiquitin conjugating enzyme E2 I)
- SHB (SH2 domain containing adaptor protein B)
- KDM8 (lysine demethylase 8 (putative))
- RAB11B (RAB11B, member RAS oncogene family)
- MRPS12 (mitochondrial ribosomal protein S12)
- EFNA5 (ephrin A5)
- CAMSAP2 (calmodulin regulated spectrin associated protein family member 2)
- HES1 (hes family bHLH transcription factor 1)
- CEND1 (cell cycle exit and neuronal differentiation 1)
- GALC (galactosylceramidase)
- TPSAB1 (tryptase alpha/beta 1)
- KCNS1 (potassium voltage-gated channel modifier subfamily S member 1)
- CARMIL1 (capping protein regulator and myosin 1 linker 1)
- TSPOAP1 (TSPO associated protein 1)
- STS (steroid sulfatase)
- ADD2 (adducin 2)
- KCTD2 (potassium channel tetramerization domain containing 2)
- ARNT (aryl hydrocarbon receptor nuclear translocator)
- APAF1 (apoptotic peptidase activating factor 1)
- GSN (gelsolin)
- IFNA16 (interferon alpha 16)
- EEF1A2 (eukaryotic translation elongation factor 1 alpha 2)
- STUM (stum, mechanosensory transduction mediator homolog)
- CCDC85B (coiled-coil domain containing 85B)
- CPA4 (carboxypeptidase A4)
- HTR4 (5-hydroxytryptamine receptor 4)
- SIGLEC7 (sialic acid binding Ig like lectin 7)
- GHRHR (growth hormone releasing hormone receptor)
- SV2B (synaptic vesicle glycoprotein 2B)
- TNFRSF13B (TNF receptor superfamily member 13B)
- ZBTB7A (zinc finger and BTB domain containing 7A)
- WDR25 (WD repeat domain 25)
- PYGB (glycogen phosphorylase B)
- ALOX12P2 (arachidonate 12-lipoxygenase pseudogene 2)
- CEACAM6 (CEA cell adhesion molecule 6)
- NEK9 (NIMA related kinase 9)

Decreased expression (98):
- PLD2 (phospholipase D2)
- GNG4 (G protein subunit gamma 4)
- LOC730101 (uncharacterized LOC730101)
- PIGL (phosphatidylinositol glycan anchor biosynthesis class L)
- CXCR2 (C-X-C motif chemokine receptor 2)
- EPHB6 (EPH receptor B6)
- PPP1R3C (protein phosphatase 1 regulatory subunit 3C)
- HYAL3 (hyaluronidase 3)
- GRIP2 (glutamate receptor interacting protein 2)
- MAP3K7CL (MAP3K7 C-terminal like)
- STARD13 (StAR related lipid transfer domain containing 13)
- A2M (alpha-2-macroglobulin)
- LOC157562
- PLCD1 (phospholipase C delta 1)
- LY6G6C (lymphocyte antigen 6 family member G6C)
- ERICH1 (glutamate rich 1)
- KIR2DS1 (killer cell immunoglobulin like receptor, two Ig domains and short cytoplasmic tail 1)
- A1CF (APOBEC1 complementation factor)
- ABHD11 (abhydrolase domain containing 11)
- BIRC3 (baculoviral IAP repeat containing 3)
- STON1 (stonin 1)
- CD37 (CD37 molecule)
- EPHA4 (EPH receptor A4)
- H4C4 (H4 clustered histone 4)
- ZBTB38 (zinc finger and BTB domain containing 38)
- TREM2 (triggering receptor expressed on myeloid cells 2)
- PLD3 (phospholipase D family member 3)
- GSTT1 (glutathione S-transferase theta 1)
- MOCS3 (molybdenum cofactor synthesis 3)
- TSC22D4 (TSC22 domain family member 4)
- ZNF185 (zinc finger protein 185 with LIM domain)
- BBC3 (BCL2 binding component 3)
- APOBEC3C (apolipoprotein B mRNA editing enzyme catalytic subunit 3C)
- RANBP17 (RAN binding protein 17)
- MINDY3 (MINDY lysine 48 deubiquitinase 3)
- AVPI1 (arginine vasopressin induced 1)
- PLTP (phospholipid transfer protein)
- NTSR1 (neurotensin receptor 1)
- RRAGB (Ras related GTP binding B)
- PMP22 (peripheral myelin protein 22)
- RNF19A (ring finger protein 19A, RBR E3 ubiquitin protein ligase)
- GSTA3 (glutathione S-transferase alpha 3)
- SLITRK5 (SLIT and NTRK like family member 5)
- MACF1 (microtubule actin crosslinking factor 1)
- C5AR1 (complement C5a receptor 1)
- BMERB1 (bMERB domain containing 1)
- ERCC2 (ERCC excision repair 2, TFIIH core complex helicase subunit)
- TMEM184B (transmembrane protein 184B)
- GIT1 (GIT ArfGAP 1)
- PLCB3 (phospholipase C beta 3)
- GNL3LP1 (G protein nucleolar 3 like pseudogene 1)
- SIDT1 (SID1 transmembrane family member 1)
- TBC1D17 (TBC1 domain family member 17)
- CD9 (CD9 molecule)
- CELSR2 (cadherin EGF LAG seven-pass G-type receptor 2)
- TCTN2 (tectonic family member 2)
- H2AC8 (H2A clustered histone 8)
- CTNNBIP1 (catenin beta interacting protein 1)
- CCDC85C (coiled-coil domain containing 85C)
- PAK1 (p21 (RAC1) activated kinase 1)
- HOXA1 (homeobox A1)
- SOCS7 (suppressor of cytokine signaling 7)
- EFNA3 (ephrin A3)
- STBD1 (starch binding domain 1)
- USB1 (U6 snRNA biogenesis phosphodiesterase 1)
- DOC2A (double C2 domain alpha)
- SLC12A7 (solute carrier family 12 member 7)
- CORT (cortistatin)
- ATP8B2 (ATPase phospholipid transporting 8B2)
- CLEC4E (C-type lectin domain family 4 member E)
- H1-6 (H1.6 linker histone, cluster member)
- CLEC2D (C-type lectin domain family 2 member D)
- UBE2NL (ubiquitin conjugating enzyme E2 N like (gene/pseudogene))
- CDKL3 (cyclin dependent kinase like 3)
- TEP1 (telomerase associated protein 1)
- MYOZ3 (myozenin 3)
- SETD1A (SET domain containing 1A, histone lysine methyltransferase)
- ZNF137P (zinc finger protein 137, pseudogene)
- SPATA20 (spermatogenesis associated 20)
- POLL (DNA polymerase lambda)
- FDXR (ferredoxin reductase)
- LINC03124 (long independently transcribed non-coding RNA 3124)
- GGTLC1 (gamma-glutamyltransferase light chain 1)
- TFF2 (trefoil factor 2)
- HOXA5 (homeobox A5)
- BCL2L2 (BCL2 like 2)
- XAB2 (XPA binding protein 2)
- FBXO22 (F-box protein 22)
- SLC6A13 (solute carrier family 6 member 13)
- SLC4A2 (solute carrier family 4 member 2)
- SLC2A8 (solute carrier family 2 member 8)
- ADGRE2 (adhesion G protein-coupled receptor E2)
- CCDC106 (coiled-coil domain containing 106)
- NECAB3 (N-terminal EF-hand calcium binding protein 3)
- SLAMF7 (SLAM family member 7)
- EDAR (ectodysplasin A receptor)
- MX1 (MX dynamin like GTPase 1)
- TBC1D19 (TBC1 domain family member 19)

Gene set: Prestwick-692-2165
